BRD-K67090983_-666_HA1E_6.0_h_10.0_um
Homo sapiens, Harmonizome dataset LINCS L1000 CMAP Signatures of Differentially Expressed Genes for Small Molecules

Set type: small molecule perturbation
Association: gene-small molecule associations by differential expression of gene following small molecule perturbation
Measurement: gene expression by L1000 assay

Increased expression (48):
- ACTA2 (actin alpha 2, smooth muscle)
- AKR1C3 (aldo-keto reductase family 1 member C3)
- APP (amyloid beta precursor protein)
- AREG (amphiregulin)
- BPHL (biphenyl hydrolase like)
- CEACAM1 (CEA cell adhesion molecule 1)
- CHI3L1 (chitinase 3 like 1)
- COL15A1 (collagen type XV alpha 1 chain)
- COL3A1 (collagen type III alpha 1 chain)
- CPM (carboxypeptidase M)
- CXCL11 (C-X-C motif chemokine ligand 11)
- CYP1B1 (cytochrome P450 family 1 subfamily B member 1)
- DNAJB6 (DnaJ heat shock protein family (Hsp40) member B6)
- DNAJC12 (DnaJ heat shock protein family (Hsp40) member C12)
- GABRP (gamma-aminobutyric acid type A receptor subunit pi)
- GSE1 (Gse1 coiled-coil protein)
- H2AC6 (H2A clustered histone 6)
- H2BC4 (H2B clustered histone 4)
- HERPUD1 (homocysteine inducible ER protein with ubiquitin like domain 1)
- LRP12 (LDL receptor related protein 12)
- LUM (lumican)
- MBNL2 (muscleblind like splicing regulator 2)
- MBP (myelin basic protein)
- MMP11 (matrix metallopeptidase 11)
- NHERF1 (NHERF family PDZ scaffold protein 1)
- NIBAN1 (niban apoptosis regulator 1)
- NRCAM (neuronal cell adhesion molecule)
- PDGFRA (platelet derived growth factor receptor alpha)
- PHLDA1 (pleckstrin homology like domain family A member 1)
- PLPP3 (phospholipid phosphatase 3)
- PRSS2 (serine protease 2)
- PTP4A3 (protein tyrosine phosphatase 4A3)
- REG1A (regenerating family member 1 alpha)
- REG3A (regenerating family member 3 alpha)
- RGCC (regulator of cell cycle)
- RPL39L (ribosomal protein L39 like)
- SCD (stearoyl-CoA desaturase)
- SNX10 (sorting nexin 10)
- SOX9 (SRY-box transcription factor 9)
- SPINK1 (serine peptidase inhibitor Kazal type 1)
- ST18 (ST18 C2H2C-type zinc finger transcription factor)
- STAT1 (signal transducer and activator of transcription 1)
- TCTN1 (tectonic family member 1)
- TMEM14A (transmembrane protein 14A)
- TPD52 (tumor protein D52)
- TSC22D1 (TSC22 domain family member 1)
- TUBB2A (tubulin beta 2A class IIa)
- TUBB2B (tubulin beta 2B class IIb)

Decreased expression (27):
1060P11.3, ATP6V0B, BMP2, CALM1, CXCL8, CYP4B1, DDX39A, ECPAS, EIF4B, EIF5, ERAP2, FGFR3, FKBP5, IGHM, KRT13, MAGEA3, MOK, MSLN, REEP5, RPL27A, RPL38, RPS11, S100A11, SH3TC1, SLC25A46,
TFAP2B, TLCD3A
